# DOC2A

Organism: Homo sapiens
Source: Harmonizome dataset CM4AI KOLF21J CRISPRi Gene Perturbation Atlas
Set type: gene perturbation
Association: gene-gene perturbation associations by differential expression of gene A following perturbation of gene B
Measurement: gene expression by RNA-seq

double C2-like domains, alpha. There are at least two protein isoforms of the Double C2 protein, namely alpha (DOC2A) and beta (DOC2B), which contain two C2-like domains. DOC2A and DOC2B are encoded by different genes; these genes are at times confused with the unrelated DAB2 gene which was initially named DOC-2. DOC2A is mainly expressed in brain and is suggested to be involved in Ca(2+)-dependent neurotransmitter release. Alternative splicing results in multiple transcript variants. [provided by RefSeq, Aug 2013] (NCBI Entrez Gene Database, 8448)

Increased expression (224):
ERICH6B, FGF9, MORN5, BTBD19, LOC112694756, AVP, AMPD1, MYBPC1, SHOX2, ST6GALNAC2, EIF3CL, TNFRSF13B, PATE1, MUC13, APOBEC3G, KCNH4, C22orf42, PIGZ, CYP24A1, TFPI, VIT, SPMIP3, ADAP1, TMIGD2, CPLANE2,
HIGD2B, PCDHGB5, ANKRD34A, NT5C1A, ELOA2, OR4D1, BRDT, CTRC, SACK1A, USP26, PCDHA3, KLRK1, GPR4, ZMAT2, ACTL10, OR2A25, ALB, PLVAP, ADIPOQ, TRIM74, CRH, C11orf87, F7, TTLL8, LRRIQ4,
MISP, CRYGN, RSPO3, FAM90A1, SKOR1, PDIA2, PAX5, MBLAC1, HES7, PGBDF, HYAL4, TOMM20L, SLC25A45, CELA3A, LOC128125816, DNAI7, PLAAT4, FAM237B, CCN3, H1-6, UTP4, GNGT2, DEFB108B, ALX1, G6PC1,
PLAAT2, FAM240A, RPS21-DT, RHEX, PEAK3, CFAP276, SPDYE9, CGB3, METTL25B, KASH5, DUSP8, TBC1D3B, BHLHA9, ADGRG1, MSX2, PTP4A1, CD79A, AMBP, TNFRSF19, NXPE2, IRF5, SH3TC2, SLC9A3, TMPRSS7, FOXC2,
PKHD1, PRDM6, ROPN1, GPR83, TAS1R2, LRRC3C, CDKN2A, NKX2-5, ACKR3, CSTA, FATE1, PIH1D1, POU1F1, HOXD3, SLC6A12, HUS1B, C2CD4B, LCNL1, HBE1, KCNK4, STMND1, TBC1D28, OR13A1, SLFN12L, ZNF473,
KRT14, PCDHGB4, LRRC43, TMEM139, LYL1, BCO1, DLX5, OTOP2, CA5A, PGR, LHX5, CD27, CCNI2, NAT2, VAV1, CDH17, GFRAL, P2RX6, ATP6V0A4, KLK2, SVOP, SAMD9, UTS2B, PTPN20, SLCO2B1,
GPR150, TECRL, OR14A16, EPHB3, GCM2, ASAH2, TRPM8, ANKRD1, PRAP1, TECTB, MAP3K2, TGM6, TSSK1B, PPP1R3A, HARBI1, PGM5, FUT6, BMP5, GALR3, CPLX4, CPLX3, APOL1, DEFB134, MYL4, TPRN,
EXOC3L2, TAS2R30, CSPG5, RBM5, CYP7B1, KIF3A, ORAI3, GTF2I, CCR9, FCRLB, TIMM44, ZNF879, DCLK2, YJU2B, SLC16A7, PRPF8, GJA5, POU6F2, DNAAF3, SFXN2, KCNJ11, CR1, AKR1A1, SEPTIN3, CRISPLD2,
MSMO1, SULF1, EXO5, AKIP1, TBC1D8, RDH5, XRCC5, B3GALT6, CDC45, RCAN1, MGAT4B, PPP1R13L, MEF2B, CXorf38, NPIPB4, IMMP1L, CHAF1A, ZNF33B, HTRA3, CGGBP1, WDR76, TTC7A, MAP4K1, MAPK4

Decreased expression (132):
GRM6, EFNA5, ZNF492, KCNK2, PLSCR1, ZSCAN2, CD5, FER1L6, KLHL35, AMIGO1, SLC22A14, SV2C, TM9SF4, WNT3A, SGK2, REM2, PRDM16, CPTP, RRP12, FLCN, FSTL3, NPSR1, FCGBP, TM4SF20, ELMO3,
KLHL31, CXCR2, ANKRD61, CTSV, CD70, ACSL5, BATF3, KRT86, RIN1, CNNM1, GLYATL1B, SPMIP8, GOLGA8K, SIDT1, HSPB6, HAPLN2, PRB3, WDR31, HPX, CYS1, DRD3, NRIP2, CRYBA4, HLA-DOB, NARS2,
SPAG17, NECAP1, SYT13, ANK2, KCNJ14, MORN2, PPP1CB, BCO2, GRHL3, PCDHB16, CHP2, SLC25A29, SRRM1, YIPF4, AGBL1, GBX2, NOL6, GP6, PLD5, ADAM33, AP3B1, NPTX2, RBM38, SLC24A2, TCEA1,
AP4B1, TNFSF13B, SP140, TEKTIP1, RAB12, KIFC3, XBP1, GGA2, CASTOR2, PDPN, ATP10A, COX4I1, ZNF668, SALL2, KCTD12, REPS2, KCNIP2, NDFIP2, YEATS2, GTF2A2, ZCRB1, BAIAP3, SESTD1, FAM43A, DNAJB7,
ACTL6B, PFAS, COMMD8, RPRML, ZNF430, HMGN4, SALL4, NRBP1, GSR, SLC67A2, CPT1C, JADE2, SAXO2, AK4, HADHA, CALCOCO1, EPHA1, PPFIA2, FRYL, TCTN1, PMM2, HMOX2, NIPSNAP3B, H4C1, GLS,
KCTD14, BRF2, FRMD5, CARMIL1, CHMP4C, COA1, NAV3
